Organism: Homo sapiens
Source: Harmonizome dataset Tahoe Therapeutics Tahoe 100M Perturbation Atlas
Set type: drug perturbation
Association: gene-drug perturbation associations by differential expression of gene following drug perturbation
Measurement: gene expression by RNA-seq

Increased expression (100):
AHNAK, PDE4D, PDE4B, EEF2, VCL, FLNB, PKM, EGFR, EEF1A1, B3GALT1, LOC112694756, SCD, BMP10, UBC, EZR, GLI2, ENOX1, CCND1, PYGB, NPAS2, ENO1, TEAD1, RPL4, APP, EEF1G,
HSPA8, TM4SF1, DUSP4, INPP4B, SPTAN1, AMOTL2, HDAC9, GLI3, AGAP1, ITGB1, MYO5C, NFE2L2, DYNC1H1, GSE1, SAMD4A, NCEH1, TTC28, ALDH1A2, ZNF608, TXNRD1, MICAL2, RPS27A, MYOF, GALNT5, HDLBP,
ZFAND3, PLXNA1, CD55, TGFBR3, SPTBN1, GBE1, ANLN, SERPINB6, ZEB1, TAS2R14, FOXP1, ATP9B, ASCC3, EIF4G3, EIF3A, ARL4C, FBLN2, CRPPA, FAT1, PPP1R15A, SLC9A1, MTHFD1L, SQSTM1, IFI16, TBL1X,
CREB5, UNC13A, SCAF8, MARS1, EXT1, ASAP1, DDX5, SLC7A1, PTPRG, VTI1A, ZMYND8, PRG2, RPL37A, NFKB2, EIF4A2, ZNF217, FHAD1, ACTN4, SEPTIN9, PTPN11, IRS1, TACC2, LOXL3, VAPB, ZNF106

Decreased expression (100):
- ERO1A (endoplasmic reticulum oxidoreductase 1 alpha)
- HSP90B1 (heat shock protein 90 beta family member 1)
- GAPDH (glyceraldehyde-3-phosphate dehydrogenase)
- NAMPT (nicotinamide phosphoribosyltransferase)
- RBPJ (recombination signal binding protein for immunoglobulin kappa J region)
- PABPC1 (poly(A) binding protein cytoplasmic 1)
- PFN1 (profilin 1)
- ZNF292 (zinc finger protein 292)
- GOLGA4 (golgin A4)
- PTMA (prothymosin alpha)
- CITED2 (Cbp/p300 interacting transactivator with ED-rich tail 2)
- KMT2E (lysine methyltransferase 2E (inactive))
- RPL35A (ribosomal protein L35a)
- RBM39 (RNA binding motif protein 39)
- SETD5 (SET domain containing 5)
- EVI5 (ecotropic viral integration site 5)
- SSBP2 (single stranded DNA binding protein 2)
- MAP3K2 (mitogen-activated protein kinase kinase kinase 2)
- HSPD1 (heat shock protein family D (Hsp60) member 1)
- QKI (QKI, KH domain containing RNA binding)
- NUP58 (nucleoporin 58)
- RPLP0 (ribosomal protein lateral stalk subunit P0)
- CCNL1 (cyclin L1)
- TXNIP (thioredoxin interacting protein)
- RPS19 (ribosomal protein S19)
- XPO1 (exportin 1)
- DSTN (destrin, actin depolymerizing factor)
- ZCCHC7 (zinc finger CCHC-type containing 7)
- HSP90AA1 (heat shock protein 90 alpha family class A member 1)
- MKLN1 (muskelin 1)
- P4HB (prolyl 4-hydroxylase subunit beta)
- ACTG1 (actin gamma 1)
- FAM162A (family with sequence similarity 162 member A)
- FXR1 (FMR1 autosomal homolog 1)
- RNF145 (ring finger protein 145)
- MON2 (MON2 regulator of endosome-to-Golgi trafficking)
- SPATS2L (spermatogenesis associated serine rich 2 like)
- FTL (ferritin light chain)
- PDIA3 (protein disulfide isomerase family A member 3)
- GARS1 (glycyl-tRNA synthetase 1)
- NFAT5 (nuclear factor of activated T cells 5)
- ARID4B (AT-rich interaction domain 4B)
- PCM1 (pericentriolar material 1)
- WSB1 (WD repeat and SOCS box containing 1)
- SMC3 (structural maintenance of chromosomes 3)
- PHIP (PHIP subunit of CUL4-Ring ligase complex)
- AKAP9 (A-kinase anchoring protein 9)
- RPL27A (ribosomal protein L27a)
- SEPTIN7 (septin 7)
- UBA6 (ubiquitin like modifier activating enzyme 6)
- RAB6A (RAB6A, member RAS oncogene family)
- GFPT1 (glutamine--fructose-6-phosphate transaminase 1)
- ARID2 (AT-rich interaction domain 2)
- ECT2 (epithelial cell transforming 2)
- POTEF (POTE ankyrin domain family member F)
- HMGCS1 (3-hydroxy-3-methylglutaryl-CoA synthase 1)
- CDC73 (cell division cycle 73)
- TPT1 (tumor protein, translationally-controlled 1)
- TFG (trafficking from ER to golgi regulator)
- COPA (coat protein complex I subunit alpha)
- MAP1LC3B (microtubule associated protein 1 light chain 3 beta)
- ADAM10 (ADAM metallopeptidase domain 10)
- HELZ (helicase with zinc finger)
- BRWD1 (bromodomain and WD repeat domain containing 1)
- SRP54 (signal recognition particle 54)
- LMAN1 (lectin, mannose binding 1)
- P4HA1 (prolyl 4-hydroxylase subunit alpha 1)
- HILPDA (hypoxia inducible lipid droplet associated)
- PTBP2 (polypyrimidine tract binding protein 2)
- TNRC6B (trinucleotide repeat containing adaptor 6B)
- CHD1 (chromodomain helicase DNA binding protein 1)
- RPS23 (ribosomal protein S23)
- USP3 (ubiquitin specific peptidase 3)
- DENND4C (DENN domain containing 4C)
- WAC (WW domain containing adaptor with coiled-coil)
- SRPK2 (SRSF protein kinase 2)
- PIK3C2A (phosphatidylinositol-4-phosphate 3-kinase catalytic subunit type 2 alpha)
- EML4 (EMAP like 4)
- SCAF11 (SR-related CTD associated factor 11)
- TOP2A (DNA topoisomerase II alpha)
- EIF5B (eukaryotic translation initiation factor 5B)
- KIF5B (kinesin family member 5B)
- GNAS (GNAS complex locus)
- LCORL (ligand dependent nuclear receptor corepressor like)
- SKIC3 (SKI3 subunit of superkiller complex)
- MTF2 (metal response element binding transcription factor 2)
- ARF4 (ARF GTPase 4)
- CNOT6L (CCR4-NOT transcription complex subunit 6 like)
- ATOSA (atos homolog A)
- TAX1BP1 (Tax1 binding protein 1)
- ARHGAP12 (Rho GTPase activating protein 12)
- ZNF207 (zinc finger protein 207)
- RLF (RLF zinc finger)
- RPL21 (ribosomal protein L21)
- RPS24 (ribosomal protein S24)
- SEC23A (SEC23 homolog A, COPII component)
- NF1 (neurofibromin 1)
- UBE2D3 (ubiquitin conjugating enzyme E2 D3)
- CALR (calreticulin)
- JMJD1C (jumonji domain containing 1C)

Set: Bisoprolol (hemifumarate)_SNU-1
Bisoprolol (hemifumarate) perturbation in SNU-1 cell line (Tahoe Therapeutics)
